# BRD-K64634304_Retinoic acid_PC3_6.0_h_40.0_um

Organism: Homo sapiens
Source: Harmonizome dataset LINCS L1000 CMAP Signatures of Differentially Expressed Genes for Small Molecules
Set type: small molecule perturbation
Association: gene-small molecule associations by differential expression of gene following small molecule perturbation
Measurement: gene expression by L1000 assay

Increased expression (37):
1060P11.3, AKR1B10, AKR1C2, ASPN, CFD, CPB1, DCN, DEPTOR, DLK1, EPHX1, ESR1, FCGR2B, FKBP11, GCLM, HBB, HMOX1, IGFBP2, JAG1, JCHAIN, KRT19, MAN1A1, OLFML3, OSR2, PDGFRA, PDGFRL,
PEG3, PIR, PROM1, S100A8, S100A9, SCUBE2, SFN, SLC16A6, TENT5A, TSPAN7, UGDH, ZNF91

Decreased expression (35):
- ITGA3 (integrin subunit alpha 3)
- APOLD1 (apolipoprotein L domain containing 1)
- TMSB15A (thymosin beta 15A)
- ANXA3 (annexin A3)
- CCN1 (cellular communication network factor 1)
- SPARC (secreted protein acidic and cysteine rich)
- PTPRN2 (protein tyrosine phosphatase receptor type N2)
- EGR2 (early growth response 2)
- CAV2 (caveolin 2)
- PNMA2 (PNMA family member 2)
- CAV1 (caveolin 1)
- CDH2 (cadherin 2)
- PHLDA1 (pleckstrin homology like domain family A member 1)
- KRT7 (keratin 7)
- PEG10 (paternally expressed 10)
- TGFBR2 (transforming growth factor beta receptor 2)
- ALCAM (activated leukocyte cell adhesion molecule)
- RGS1 (regulator of G protein signaling 1)
- BCL6 (BCL6 transcription repressor)
- CHI3L1 (chitinase 3 like 1)
- BHLHE41 (basic helix-loop-helix family member e41)
- ETV1 (ETS variant transcription factor 1)
- LOX (lysyl oxidase)
- S100A6 (S100 calcium binding protein A6)
- MAF (MAF bZIP transcription factor)
- MET (MET proto-oncogene, receptor tyrosine kinase)
- PAN2 (poly(A) specific ribonuclease subunit PAN2)
- CD44 (CD44 molecule (IN blood group))
- BEX1 (brain expressed X-linked 1)
- UCP2 (uncoupling protein 2)
- CXCL9 (C-X-C motif chemokine ligand 9)
- SULT1C2 (sulfotransferase family 1C member 2)
- CD59 (CD59 molecule (CD59 blood group))
- PYROXD1 (pyridine nucleotide-disulphide oxidoreductase domain 1)
- SGK1 (serum/glucocorticoid regulated kinase 1)
